# CD40L
Organism: Homo sapiens
Source: CytoSig, expression response to cytokine treatment

Most responsive genes, best first:
- Up: TNFAIP3, NFKBIA, TNFAIP2, G0S2, EDN1, NFKB2, RIPK2, TNIP1, NFKB1, EHD1, DRAM1, ETS1, SDC4, STAT5A, RNF19B, BTG3, ITGAV, IFNGR2, NOCT, BTG2, FTH1, SQSTM1, MAFF, GADD45A, TNC, IFNAR2, CANT1, PPP1R15A, CDC42EP4, ZFP36, IER3, TICAM1, WTAP, HBEGF, PHLDA2, TUBB2A, MMD, WSB1, IRF7, HMGCS1, ODC1, B4GALT5, CDKN1A, SAV1, PELI1, PLAGL2, UBQLN2, NCK1, MPHOSPH6, BID, HIVEP1, JUNB, LITAF, CDKN2B, TNFAIP1, NT5C2, LYN, ELF4, SERTAD2, MUC1, KLF6, GADD45B, ABCA1, PTGS2, UAP1, BIRC2, SERPINB8, CD63, GPR68, RAB9A, CYB5A, LHFPL2, SQLE, DUSP5, TNFAIP8, PANX1, NEU1, RAP2C, BAZ1A, FILIP1L, SPHK1, RELA, NABP1, PPIF, NDRG1, TNFRSF10B, ZFP36L1, ZNF219, NAB1, TXNL1, PIEZO1, LAMA3, RPL9, CLCN7, TNIP2, TFE3, MYO1B, NFKBIB, LGALSL, VEGFA, TP53BP2, NR4A2, SCYL2, CEBPD, ARPC5, ARL8B, RAB8B, TRIP10, XBP1, SRSF10, C3orf52, PRDM1, WBP2, C1S, HIVEP2, ANKLE2, PLXNA1, TYK2, PPP2CB, TRAFD1, NFE2L2, SERPINB1, ACSL1, EFNB2, QPCT, SPATA2, DDX21, SEMA4C, CALR, ACBD3, NPLOC4, LDHA, SEC61B, DUSP10, INSIG1, SEC24D, PPP1R12A, TAGLN2, FOSL1, WSB2, VPS37C, REL, YES1, SLC36A1, ATP2B4, JUN, PFKFB2, HLA-F, FSTL3, CTSO, ANKRD27, ACO2, OGT, RFTN1, SFPQ, BAD, SMARCA5, IRF1, SRSF1, ZNF91, AFTPH, SRP19, RAPGEF2, HNRNPA2B1, PPP1R10, FAM98A, PYROXD1, SH3GL1, WDR47, CLIC4, TAPBP, RIF1, TPST1, GTPBP4, ATP1B1, NECAP2, HDGF, TMEM14B, ZMIZ2, PERP
- Down: TXNIP, ID3, NET1, SLC3A2, RGS2, TRIB3, HMGB2, ARHGDIB, ALDH3A2, SEPHS2, ECI1, ZMYND8, ZNF395, SLC16A5, FBL, CCNB1, MBP, TIPARP, MT1X, HADH, ACTA2, RPUSD2, IMPDH2, PMVK, AQP3, C1orf112, ECI2, KLF10, TRIM68, GPSM2, PEX7, AVPI1, ABHD10, DCXR, RUVBL1, RIOK2, DPH5, VEZF1, NENF, CBR1, CCNB2, MRPL40, IFIT2, CDC20, ORAI3, ZNF248, COA7, STX10, MED20, SLC35A1, CEP85, MAPKAPK5-AS1, PAK1, ALG3, KANSL2, APEX1, ZNF672, FAM53C, TAF12, WDR41, CCNB1IP1, THYN1, CKS1B, ZNF239, ECH1, GMPS, DGCR6L, TIMELESS, RUVBL2, RRS1, GSS, ZNF277, CCNA2, COQ2, CLNS1A, ERLIN1, CEP55, CCP110, AP3M2, GALK1, PGRMC1, ACAA2, RNASET2, TPX2, MSRB2, RNPEP, BOLA1, HCFC1R1, TOP2A, ETFB, HACD3, MRGBP, SNRK, FAM216A, ACADM, PAAF1, GAMT, CHEK2, TCEAL4, CCDC85B, LHPP, CCDC51, ZSWIM1, TMEM187, UBL4A, IVNS1ABP, ITGB5, OXLD1, NDUFB6, SSBP2, PNPO, CRADD, ATRAID, TMEM106C, HSBP1, RNF220, HSD17B8, DNAJC9, GPD1L, DDIT3, SNUPN, CENPA, CES2, CD320, PRPS2, DUT, HSF2, DYRK2, NDUFA7, RBM4B, CD151, EXOSC7, LBR, PBX3, ECHS1, IGFBP6, RPL39L, LMAN2L, LSM2, COG4, RAD51AP1, NIT2, RALB, ASF1A, NIF3L1, MRPS34, CRBN, SNX5, TMEM186, POLR3C, MIS18A, UIMC1, TRMT5, MCM6, VAMP8, RRM1, PDPR, E4F1, AUNIP, GATB, LAS1L, ADSL, NHP2, MICU1, AIP, RAMP1, OXCT1, FTO, BCKDK, UCP2, REEP5, CCNF, DCPS, ANGEL2, CSE1L, ZNF362, TSPAN5, SRSF7, NUDT1, KIAA0586, CDCA4, DCAKD, RPLP0, PTTG1, SLC25A36, RAD54L, HILPDA, RAB40B, EIF3H, TIMM9, PIN1, RFWD3, C1orf50, CIRBP, UBIAD1, EMG1, PROCR, RFC5, RNF113A, ZNHIT1, SF3A3, ZNF358, TRAPPC6A, NUP133, SERPINH1, PALB2, DSN1, ACAT1, ING2, MRPL11, MKRN2, TK1, NUCKS1, SLC41A3, KATNB1, DHX32, STOM, PPIH, NMRK1, LSM4, ZNF7, TUBG2, NDC1, GSR, PDCD2, POLR1D, AKR7A2, C6orf47, HIBCH, CTDSPL, MAP3K7CL, G6PC3, THAP11, SLC22A5, ZFP36L2, RMI1, GTF2H3, OSGEP, MRPL2, KDSR, GINS2, ANAPC15, DDX50, PUF60, CPNE3, LTA4H, YIF1A, CTCF, SLC25A6, PHC1, DCLRE1A, PIH1D1, SMARCAL1, NPM3, NBAS, GLRX5, NFU1, TACO1, POLR1E, TFB1M, SMIM14, PCCB, WEE1, ROGDI, MRPL41, ZHX3, HIP1, BLMH, C20orf27, PUM2, RNF167, ADK, MAN1B1, MACROD1, PHB2, GUSB, RPS3, SNRPA, GSPT2, CHST12, LRRC47, POLE3, TRIM24, BARD1, MRPL24, LETMD1, ZNF26, HEBP1, ASXL2, MIEF1, BEX1, NCAPG, NQO2, NUDT2, MAT2B, NEK7, KLHL12, CTSH, TRIP13, RPL8, SMAD4, TPD52L1, CCDC6, C2orf49, ISOC2, LMNA, B3GAT3, COPS7B, AGPAT5, RASSF7, MRPL17, CHD1L, HERPUD1, HSDL2, CDK4, GEMIN4, ACSL3, DDX42, PCMTD2, DCLRE1C